Organism: Mus musculus
Source: Enrichr library Gene Perturbations from GEO
Set type: genes differentially expressed after knockdown, knockout, mutation or overexpression of the named gene
Resource: http://www.ncbi.nlm.nih.gov/geo/

Up-regulated or higher (292):
1110038B12Rik 2410006H16Rik Actg1 AI607873 Ajuba Akirin1 Akr1b1 Amotl2 Anxa3 Apobec1 Apod Dok1 Asns Atf3 Atf4 Atp6v0c Atp6v0d1 Atp6v0e Atp6v1f Atrip Aup1 B4galt1 Bex3 Blvrb Bst2
C1qbp Cacybp Casp4 Cbr3 Ccdc86 Ccl2 Ccl5 Ccl7 Ccl8 Ccm2 Ccn1 Ccn4 Ccn5 Ccnd2 Cct2 Cct3 Cd274 Cdc34 Cdk4 Cdkn1a Cdkn2b Cebpb Chac1 Chaserr Cited2
Cldn12 Clic4 Cmpk2 Cnbp Cndp2 Cnn2 Coro1b Cox17 Cox18 Coxfa4 Csprs Cstb Ctps1 Cxcl1 Cxcl10 Cxcl11 Cxcl5 Cyb5a Cyb5r1 Daxx Ddx39a Degs1 Dnaja1 Dstn Dtx3l
Dusp1 Eif2s2 Eif4a1 Eif4ebp1 Eif5a Eif6 Emc4 Emc6 Erh Esd F2r Fbl Filip1l Ftl1 Gadd45a Gadd45b Gadd45g Gbp10 Gbp2 Gbp6 Gbp7 Ghitm Ghr Glrx5 Cycs
Gm13363 Gm16374 Gm20559 Gm3150 Gm9706 Gm9790 Gng12 Gng5 Gnl3 Golga7 Got1 Gpx4 Grn Gsta4 Gsto1 Gyg1 H2-D1 H2-K1 H2-L H2-M3 H2-Q6 H2-T22 Herc6 Hint1 Hk2
Hmox1 Hspa5 Hspd1 Hspe1 Ier3 Ifi202b Ifi205 Ifi211 Ifi35 Ifi47 Ifih1 Ifit1 Ifit1bl1 Ifit2 Ifit3 Ifitm3 Ifna4 Ifnb1 Ifrd1 Igtp Iigp1 Il6 Irf1 Irf7 Irgm1
Irgm2 Isca2 Isg15 Isg20 Jagn1 Junb Klf4 Klf6 Lamp1 Lgals3 Lgals8 Lgals9 Loxl3 Lrrc59 Ly6a Ly6c1 Ly6e M6pr Malat1 Maoa Mdm2 Melk Mlkl Mndal Mpeg1
Mrpl22 Mrpl32 Mrps18a Ms4a4d Mx1 Mx2 Myd88 Nmi Naa20 Naf1 Nars1 Neat1 Nfe2l1 Nfkbia Nhp2 Nip7 Myc Nop56 Nop58 Npc2 Nupr1 Oas1a Oas1b Id3 Oser1
Parp14 Pcbp1 Pfn1 Pgd Pgk1 Phf11d Plaat3 Plin2 Plk2 Plscr2 Pno1 Pnp Pnp2 Prdx1 Prl2c2 Prr13 Psma2 Psma4 Psma5 Psma7 Psmb10 Psmb2 Psmb3 Psmb8 Psmb9
Psmd14 Psme1 Psme2 Psph Ptgs2 Ptx3 Rab5a Ran Rap1b Rela Resf1 Rhoc Rnaset2b Rpia Rpl19 Rps27l Rras2 Rsad2 Saraf Sat1 Serpinb9 Serpinb9b Serpine1 Serpinh1 Setdb2
Slc3a2 Slc7a5 Slfn2 Slfn8 Smim15 Snhg1 Snrpb Snrpb2 Snx2 Xdh Sqstm1 Srm Syngr2 Tapbp Tbrg1 Tgif1 Tgtp1 Thbd Thbs1 Timm10 Timm17a Timm23 Tlr3 Tmem126a Tmem140
Tmsb4x Tnfrsf12a Tor1aip1 Tspo Txn1 Ubc Usb1 Usp17la Usp18 Wsb1 Xaf1 Ybx3 Yrdc Zbp1 Zfas1 Znhit6 Zranb2

Down-regulated or lower (308):
1810009A15Rik, Abcg2, Acadm, Aga, Agrn, Ahcy, Aimp1, Akr1b8, Anapc5, Ank, Anp32a, Anp32b, Anxa5, Ap3s1, Aqp1, Arl3, Arsa, Asnsd1, Aspn, Atp1b1, Atp5f1a, Atp5me, Atp5mf, Atp5pd, Atp5pf,
Atp5po, BC094435, Bgn, Bhlhb9, Birc5, Calm2, Calr, Calu, Capza1, Cav1, Cbx3, Ccdc80, Ccna2, Ccnd1, Cd248, Cd81, Cd9, Cdh11, Cdh2, Cdk1, Cfap36, Ciao2a, Cks2, Clca1, Clmp,
Col16a1, Col1a1, Col1a2, Col3a1, Col4a1, Col4a2, Col4a5, Col5a2, Col6a1, Col6a2, Col6a3, Colec12, Commd3, Cox4i1, Cox6b1, Cox6c, Cox7a2, Cox7a2l, Cpe, Crlf1, Crlf2, Crtap, Cyp26b1, Cyp2c55, Ddb1,
Dek, Dlk1, Dnajc10, Dpysl2, Dynlrb1, Dynlt1a, Ech1, Eef1b2, Eef2, Egr1, Eid1, Eif3f, Eif3i, Eif4b, Emp3, Erp29, Esyt2, Eva1b, Fabp4, Fabp5, Fam114a1, Fam120a, Fam217b, Fat1, Fbln2,
Fgf7, Fkbp10, Fkbp3, Fkbp9, Fn1, Fndc3b, Fnta, Fstl1, Galnt18, Gas1, Gas6, Gdi2, Glg1, Glud1, Gm10268, Gm10335, Gm10923, GM19420, GM19558, Gm2710, GM3601, Gm5526, Gnai2, Gng10, Gpc4,
Gsn, Gstm2, Gstm5, H1f0, H1f2, H2ac23, H2az1, H3f5, Hadh, Hcfc1r1, Hmgn1, Hmgn2-ps1, Hnrnpa3, Hnrnpu, Hsd17b10, Hsp90b1, Dap, Idh1, Ifi27l2a, Il11ra3, Il2, Impdh2, Itm2c, Kdelr1, Kdm1a,
Kpna2, Lamb1, LOC100044627, LOC100503721, LOC100504949, Lox, Lpl, Ltbp2, Lxn, Maged1, Maged2, Mamdc2, Man2a1, Mapk3, Marcks, Matn2, Mdh2, Mfge8, Mgat4b, Mgp, Mki67, Mmp2, Mob4, Mrps6, Psap, Mtch1,
Mxra8, Myh10, Myl12b, Myl6, Mylip, Ndufa13, Ndufb11, Ndufv3, Nedd4, Nfix, Nono, Nrep, Nup107, Oaf, Oat, Oaz1, Ogn, Osr1, P3h4, P4hb, Paics, Pbk, Pcolce, Pdcd4, Pdgfra,
Pdgfrb, Pdia4, Pebp1, Phkb, Pigp, Pla2g7, Plp2, Postn, Ppic, Prdx2, Prkaca, Prkar2b, Pkd2, Pros1, Prrx2, Ptn, Pxdn, Pmp22, Rbm3, Rcn3, Rdx, Rere, Rhox5, Rnase4, Romo1,
Rpa1, Rpl10, Rpl11, Rpl14, Rpl21, Rpl24, Rpl3, Rpl34, Rpl35a, Rpl36a, Rpl37a, Rpn1, Rps11, Rps15, Rps16-ps2, Rps18-ps6, Rps27rt, Rps28, Rps3a1, Rps8, S100a4, S100a6, Scd2, Sdhaf4, Sec23a,
Sec24d, Sec61g, Selenoh, Selenop, Septin2, Septin9, Serpinf1, Sertad4, Sesn3, Sfr1, Spp1, Sh3bgrl, Sh3bgrl3, Sh3pxd2a, Slc25a4, Slc35e3, Slc5a3, Sned1, Snhg8, Snrnp27, Snrpe, Snrpg, Snx17, Socs5, Sp3,
Sparc, Sparcl1, Spcs2, Spcs3, Srp14, Srp72, Srsf9, Ssr3, Stag2, Stmn1, Svep1, Tcf7l1, Tfdp1, Thbs2, Thy1, Tmsb10, Tpst1, Tsc22d1, Tsen34, Tspan3, Tspan6, Tuba1a, Tubb5, Txndc5, Ube2c,
Ufsp2, Uqcrh, Vdac1, Vim, Vkorc1, Wdr6, Ywhaq

Gene list: Kdm1a KD mouse GSE25423 sample 301
Study: GSE25423
